Increased resistance to toxin in Vero-E6|VERO C1008, Shiga Toxin Stx1 20 pg/mL
Chlorocebus sabaeus, BioGRID ORCS

Authors screened African green monkey cells (Vero C1008) using the human Gecko v2 library.

Cells: Vero-E6|VERO C1008 (African green monkey kidney cell line)
Setup: Toxin Exposure, 24 Days, Shiga Toxin Stx1 20 pg/mL
Phenotype: response to toxin
Library: GECKO v2 (CRISPRn, knockout, Cas9)
Format: Pool, positive selection
Genes scored: 22298
Analysis: MaGeCK
Hit criterion: Score.3 (p-Value) < 0.01
Study: Sakuma C (2021), PMID 34066520

Hits (234):
SPTSSA, LAPTM4A, SLC35A2, B4GALT5, SPTLC1, UGCG, VPS54, MED12, TAF5L, NonTargetingControlGuideForHuman_0575, SYS1, NonTargetingControlGuideForHuman_0441, GET3, A4GALT, EXOC2, DPY30, SPTLC2, UGP2, ARFRP1, ARNT, NonTargetingControlGuideForHuman_0131, TM9SF2, CCDC101, TAF3, HNRNPA2B1,
hsa-mir-4460, ASH2L, TADA1, hsa-mir-3160-1, WDR59, GLTP, GMEB1, MYH9, PRCP, COG4, LRPAP1, RAB3GAP1, VPS53, NonTargetingControlGuideForHuman_0907, COG3, MACROD2, CASP8, ASPRV1, CORO7-PAM16, HOXB2, TAF6L, PLB1, UTP18, RBM48, YKT6,
PPP1R14D, MROH9, LMNB1, CHAT, AGR3, hsa-mir-4762, CCNC, hsa-mir-549a, CCDC59, MEST, ADAM17, DCAF4L1, NIPBL, PNMA1, PRDM6, hsa-mir-6786, NonTargetingControlGuideForHuman_0609, NonTargetingControlGuideForHuman_0942, BAG4, ZNF736, hsa-mir-4667, PPP6R2, MED19, MLLT1, LOC103214213,
CHADL, POTED, STX11, DYNLT2B, LINGO4, 103222887, NonTargetingControlGuideForHuman_0598, hsa-mir-4499, NonTargetingControlGuideForHuman_0109, COL5A2, BYSL, LOC729020, hsa-mir-3610, TADA2B, DERL1, 103242223, FRMD1, CDX2, PRY, hsa-mir-1470, TRMT10A, HRK, SHB, C7orf50, FGF1,
CNGB3, ISCA1, FAM50A, TRIM49D1, hsa-mir-147a, LOC103220919, NXPH3, hsa-mir-3169, IPO7, ITPR3, CYP4F11, C19orf40, GHRL, ESYT1, 103228792, ATP6AP1, LSAMP, KIAA1143, VPS52, ATP6V0D1, TMBIM1, LPP, UPF1, GSTM4, FOXE3,
SWT1, SETX, TRPV2, FCGR1B, BBS4, hsa-mir-20a, SECISBP2L, CCDC170, LOC103234250, LSM6, BACH1, MOSPD2, CFAP184, SPIN1, IRAK3, FBXL20, PHKB, hsa-mir-4754, XCL2, OSBP, RAPGEFL1, SPOCK3, SLCO3A1, SIGLEC8, BRWD1,
ARID1A, BRD4, USP2, IL18R1, DNAJB7, ALDH4A1, hsa-mir-4330, APOOL, PGM1, KRTAP5-5, PSME4, STXBP5, SELENOI, KCND3, PDE2A, NonTargetingControlGuideForHuman_0097, FHL3, KLF11, GHR, ZSCAN25, NonTargetingControlGuideForHuman_0031, COL8A2, KMT2D/MLL2, hsa-mir-7153, KCNK17,
SMAD1, MAP3K13, hsa-mir-6891, ABLIM2, ANO7, DEFB110, INADL, ATP13A4, PCDHGC3, hsa-mir-5093, UNC5D, RNASEK, PSD3, ATP6V0C, KCNA6, MYO1D, CDCA8, KRTAP10-10, hsa-mir-6716, hsa-mir-302e, UNC80, EIF3K, hsa-mir-4647, CRB1, SRXN1,
THRAP3, AREL1/KIAA0317, STAG2, ALOX5AP, GFPT1, C4B_2, XBP1, POR, TAS2R9, EMC6, TBC1D3F, TXNDC5, PLIN3, DMBT1, ZPLD1, TCHHL1, TDO2, KIF7, ADAMTS17, AVPI1, GALE, SUPT20H, EIF4EBP3, C14orf180, FMNL2,
GTF2IRD2, hsa-mir-6134, TMSB15A, SPRR2A, KMT2B/MLL4, NonTargetingControlGuideForHuman_0209, CDY2B, VCX, POLR2J
